Organism: Homo sapiens
Source: Enrichr library Diabetes Perturbations GEO 2022
Set type: genes differentially expressed in disease samples or models against controls
Resource: https://appyters.maayanlab.cloud/#/Gene_Expression_T2D_Signatures

Up-regulated or higher (111):
ACOT12, AGER, APLN, ASB2, BEX2, BGLAP, BLID, BTN1A1, C4B_2, CALB2, CCK, CDK3, CEP295NL, CFAP126, CLEC18C, CMA1, COLEC10, DBH, DCDC2B, DDI2, ELANE, ENO4, ESAM, FABP2, FNDC8,
FRMD3, FXYD7, GALR2, GOLGA6D, GOLGA8H, GPR20, GREM2, GTF2H2C, HSD11B2, HSPB9, IQCJ-SCHIP1, ITM2A, KIAA0408, LEF1, LEFTY1, LGALS14, LHFPL1, MAB21L1, MAPK15, MIA2, MSTN, MYL3, MYL4, MYOCD, MYOG,
NKAIN2, NKG7, NLGN4X, NNAT, NPIPA2, NPIPA3, NPIPA5, NR4A3, NRGN, NUTM2F, NXPH3, OGDHL, OLFM2, P2RY14, PCDHA3, PCDHGB3, PCP4L1, PGAM2, PPP1R1B, PRRT4, PSORS1C2, PTGES3L-AARSD1, PTPRCAP, RAB38, RAB40AL,
RNF39, RSPO2, RUMY4, SFN, SHANK3, SHISA7, SIK1, SIX2, SLC22A3, SLC25A41, SLITRK6, SP140, SPATA32, SPDYE18, STAC, TAS2R3, TBC1D3, TBC1D3D, TBC1D3I, TBX1, TCEAL6, TLX2, TMEM190, TMEM31, TNNC1,
TPPP, TRIL, TSPAN2, TSPO2, TVP23C-CDRT4, TXNDC2, VEGFD, WNT6, ZFP57, ZNF485, ZNF709

Down-regulated or lower (199):
UGT3A1, TNFSF15, TPO, P2RY6, PRKCB, PLA1A, B3GALT5, EFCC1, GBP4, HTR2A, FASLG, JAK3, PKHD1, BIRC3, ICAM1, TMEM255A, TLR1, LCNL1, TSPY3, MUC5AC, DKK1, GRIN2A, PLA2G2D, CCDC88C, CDRT15,
RELB, CD14, ADGRE1, MICALL2, SRRM4, JAKMIP2, DLL4, RP1, PAPLN, SPIB, IL4I1, CD74, TLCD1, GRIN1, RAG2, NFKBIA, UGCG, NFKBIE, WNT2, SLC6A7, SHOX, PKD1L3, MTUS2, MYH8, HMCN2,
OTOA, AIPL1, USP17L11, CRB2, GCSAM, MIOX, PIRT, HKDC1, TBC1D3K, MOG, PTH2R, RASD2, OR2I1, PATE2, USP17L22, MS4A2, MMP9, COL4A3, HRK, TIE1, CLEC4E, RNF150, TRIM47, SAA1, ISLR2,
SEMA3E, ELOVL2, CA8, LGI2, CCDC141, SLC35F4, IL27RA, BHLHE22, TMEM178B, SOD2, NFKB2, NFATC2, ANK2, PSG4, NFAM1, KCNH8, LY9, C3, XIRP2, HAO2, SPC25, TNFAIP3, IZUMO1, ILDR2, PRLR,
NPY4R, CLSTN3, MYBPC2, ANKRD1, RRAD, INPP5D, PPP2R2B, ALPK2, RAPGEF5, DCLK1, ALDH1A2, DACT2, CXCL5, DNAH5, GPR39, IL17REL, NTRK3, NPHS1, SPNS3, CLEC18A, TNFSF12-TNFSF13, SCN3A, F2RL3, SLCO2A1, CGNL1,
CLDN1, IAPP, SACK1C, SCGB3A2, MUC4, ARHGEF15, ENAM, SORCS1, PLA2G4C, PKD1L1, ACOT7, PPFIA2, PCDH15, CTSS, CDH9, TNFSF18, TNFRSF1B, XDH, A1CF, SIGLEC8, MAP3K14, GRIA2, ADPRH, CLVS2, F7,
UBD, RNF103-CHMP3, TNFSF14, KCNV1, EGLN3, IL32, MUC17, MYO1G, TNFRSF6B, NFE2L3, ASB4, TAC3, ETV7, TRAF2, TMEM200C, NLRP8, RSAD2, RGSL1, TYMP, SERPINB9, PTGIR, IRF8, ALX4, S100A14, LCT,
UBXN10, DNAH8, IL34, USP17L2, NPIPB6, BEST3, TNFSF13B, F8A2, CH25H, SLCO1A2, TFEC, MEI4, HBG2, CSMD1, DNAJC5G, GOLGA6L6, APOBEC3A, CX3CL1, CNBD2, SLC28A3, PCK1, SPNS2, KY, LRRC7

Gene set: GSE143482 LIGHT Hs EsophagusFibroblasts
Study: GSE143482
